Organism: Homo sapiens
Source: Enrichr library LINCS L1000 Chem Pert
Set type: genes differentially expressed after treatment with a drug or compound
Resource: https://clue.io/

Up-regulated or higher (192):
ABCA5, ABCA6, ABCF2, ACAP1, ACOX1, ACTR6, ADAMTS7, ADCYAP1, AKAP8L, AKAP9, AMDHD2, AOX1, AP2S1, API5, APMAP, APOL2, APOOL, AQP1, ARF3, ARHGAP35, ARID5B, ARL2BP, ATP11A, ATP2B4, ATPAF2,
ATXN10, ATXN2L, B4GALNT1, B4GALT1, BAG4, BAP1, BEX4, BIN3-IT1, BTN2A2, C11orf71, C1orf116, CA14, CALU, CAMLG, CAPN10, CASP6, CCDC30, CCDC59, CCDC6, CCL25, CCL5, CCND2, CD4, CD47, CDADC1,
CDC14B, CDC25C, CDH6, CERS4, CFH, CGGBP1, CHD8, CHI3L1, CLDN7, CLN8, CPB2, CRYGB, CRYGC, CSNK2A1, CSTF2T, CTBP1, CYP4B1, DCAF11, DDX28, DDX54, DGKA, DPM2, DSTN, DYRK1B, DYRK2,
E2F3, EDEM3, EHMT1, EI24, ELAVL1, EMC7, EN1, ENPP1, EPB41L2, ERAP1, EZH2, FAIM, FBLN1, FGF5, FGF6, FJX1, FNDC3A, FRY, FTSJ1, FZD8, GABRB2, GABRB3, GALNT1, GAPVD1, GCAT,
GFOD1, GPR107, GPR63, GRM5, GZMA, H2BC4, HCFC2, HCN4, HDC, HFE, HGD, HIC2, HLA-C, HLA-DRA, HOMER2, HOXA10, HOXD1, HS2ST1, HSF1, HTATSF1, IDS, IKBKB, ITCH, ITGBL1, ITPR1,
JPT2, KAT8, KIAA0753, KIF5C, KLHDC8A, KLK3, KRT16, KYAT3, L1CAM, LEPR, LHX1, LRPAP1, LY75, MAP2K5, MAPKAPK5, NABP1, NALF2, NFIB, NOX4, NPC1, NPHP4, NR0B1, NR1H2, NUP188, OGFOD1,
OGFOD3, OXSR1, P4HTM, PCK2, PGM5, PHKB, PHKG2, PNP, POLR1C, PPP1CC, PPP6R1, PRCP, PSMG1, PWP1, QKI, RAB3GAP2, RAD50, RAE1, RASA1, RNF167, SHB, SKP1, SLC35A1, SMC1A, SMNDC1,
SRCAP, SYK, SZRD1, TAF1A, TCAF1, TCP10L, TMEM230, TMEM97, TOMM70, UBE2C, UBE2J1, UBQLN2, UGCG, VAPB, VCAN, XPNPEP2, ZMIZ1

Down-regulated or lower (195):
AAGAB, ABCA2, ACSBG1, ACTR5, ADAMTS6, ADCY1, ADD3, ADGRE3, AFF1, AGER, AGGF1, ALDH6A1, ANKRD12, ANXA9, AP3S2, APC2, APEH, ARFGEF1, ARHGAP25, ARL3, ASB4, ASB8, ATP6V1D, ATRX, ATXN7L1,
B3GALT1, BACE2, BCKDHB, BEGAIN, BHLHE40, BLOC1S1, C19orf53, C1orf56, C2orf68, CABP5, CALR, CANT1, CAPN3, CAPRIN1, CASK, CASKIN2, CASP7, CCN1, CCND1, CD320, CD81, CD86, CD8A, CDKL3, CENPC,
CFAP410, CHD3, CHRNG, CHST3, CHST5, CLEC11A, CLEC1B, CLN3, CLTCL1, CNOT4, CNPPD1, COPB2, COX7C, CPOX, CR2, CRISP2, CRISP3, CRYBB1, CSF2RA, CSNK2A1, CSPG4, CTNNA1, CTSD, CYP1A1, CYP2W1,
DAG1, DAPK1, DBP, DCK, DCLK1, DECR2, DHRS2, DIAPH2-AS1, DICER1, DNAJB1, DNAJB5, DNAJC7, DPF2, DPH5, DSP, EDDM3B, EDNRB, ELK4, ELP4, EML3, EP300, EPHB1, ERAL1, ERG, EVA1B,
EZR, FAM114A2, FAM135A, FAM174B, FANCE, FBXL6, FH, FIS1, FKBP1A, FLJ11292, FMO5, FOXA2, FRMPD4, GABBR1, GABRP, GABRR2, GAPDH, GAST, GPD2, GPR161, GRID2, GRK2, GRM4, GSDME, GUCY1A2,
H2BC8, HBQ1, HCAR3, HDLBP, HEBP1, HESX1, HFE, HLF, HLTF, HMGN5, HNF4A, HNRNPDL, HNRNPH1, HOXD11, HPGDS, HRH4, HSD17B12, HSP90B1, HSPH1, IFRD2, IGHM, IGSF3, ILRUN, INF2, ING1,
IQGAP2, KANSL1L, KNG1, KNL1, LAMB4, LBR, LYRM1, MACF1, MAN2B1, MAPKAPK2, MAPKAPK5-AS1, MELK, MOG, NR2E3, NUP133, OGT, OLFML2B, P2RY13, PAK6, PAPPA2, PDLIM1, PHGDH, PLEKHM1, PTK2, PVR,
RAB21, RBM15B, RECK, RETREG2, RITA1, RNMT, RRN3, RRP8, SLC2A6, SRC, TIMCC, TJP1, TOP2A, TRAPPC6A, TRIM2, TSPAN4, VCAN, XK, XRCC4, ZNF586

Gene set: CPC002 PC3 24H-BRD-K80348542-10.0
